IFITM1 KO mouse GSE24744 sample 2409
Mus musculus, Enrichr library Gene Perturbations from GEO

Study: GSE24744
Set type: genes differentially expressed after knockdown, knockout, mutation or overexpression of the named gene
Resource: http://www.ncbi.nlm.nih.gov/geo/

Up-regulated or higher (337):
Klra14-ps, Fpr1, Igha, Ripor2, Tent5c, Or5w19, Bin2, Clec4a3, Fermt3, Mir181b-1, Tubb1, Clec4a1, Sash3, Cnr2, Cd68, Chac2, Myo1g, Hdc, Treml6, Dntt, Slc6a4, Pot1b, Vamp7, Xist, Cyth4,
Bpgm, Lck, Lair1, Gpr141, Prss16, Krt36, Treml4, Zfp696, Mmp12, Bmper, Itgb2, Gimap3, Tuba3b, Nfkbie, 4930578G10Rik, S1pr5, Dcaf12, Slc5a1, Tmem267, Slc7a5, Ptprcap, Tifab, Ncr1, Itgb3, Phf11a,
Pld4, Cd79b, Gypa, Lrp2, H1f1, Il21r, Slc26a4, Trim10, Ms4a8a, 4933402N03Rik, Igsf6, Ctss, Rsl1, Ms4a6b, Cxcr2, Fam111a, Armcx1, Pik3cg, Itga4, Ahsp, Smpdl3b, Mir675, Epb41, Ccna2, Cd37,
2210408I21Rik, Mir223, Igkv10-96, Itgam, Lpcat2, Slc2a3, Slamf6, Ms4a4a, Sprr2a1, Clec4e, Il2rg, Samsn1, Glycam1, Gm3893, Arhgap4, Rag1, Ptprc, H4c11, Ccr2, Capns2, Pira2, Pex1, A530040E14Rik, Ms4a1, Pou2af1,
Pclaf, Slc28a2, Ifi209, Traf3ip3, Nxpe2, Ifi213, Clec5a, P2ry10b, Grap2, Lsp1, H2al3, Rpf2, Rsad2, Trem3, A530064D06RIK, Pla2g7, Or4g17, Rhox11, Or8b46, Slc4a1, Lacc1, Slamf1, Ifitm6, Cd300a, Gyg1,
Ptpn6, Tlr13, Slc46a2, Gpr132, Entrep1, Milr1, Cd244a, Nkg7, Ngp, Jchain, LOC100045026, Pilra, Lcp1, Apoc2, Klra2, Zfp874a, Fech, Nxpe4, H19, Mthfd2, Mmp3, Ilk, Trim59, Adgre4, Prkcb,
Cyp2d40, Myo1f, Slc11a1, Mpeg1, Fgr, Cx3cr1, Krtap3-2, Ighv1-26, Ighv1-53, Rnase6, Atp6v0d2, Igkj1, Ear2, Scml4, Plac8, Irag2, Myh4, Gpnmb, H2-M10.2, Nrros, Cd8a, Hoxa1, Ube2o, Tyrobp, Tatdn3,
Klhl6, Arhgdib, Rac2, Tmem26, Ppbp, Ifi44l, Mirlet7d, Mir329, Csf3r, Cd180, Bmal1, Cd53, Isg20, Ccr6, Il17ra, Sprr2a2, Gda, Gm21953, Epb42, Stk32c, Slfn4, Esm1, Rab32, Hal, Cybb,
Igkv6-23, AB124611, Klk1b1, Ighm, Arhgap20, Ms4a6c, Lcp2, Clca1, Zfp947, A330023F24Rik, Satb1, Lum, Zdhhc2, Mgl2, Fyb1, LOC100038947, Naip5, Coro1a, Ly75, Parvg, Ints7, Cd3d, Dck, Kynu, Ccl6,
Spn, Sting1, Opn5, Retnlg, Mmrn1, Zfp1, Fam169b, Cd79a, Themis, Lcn2, Kdm6a, Gm3892, Cd300lb, Igk-V1, Prim1, Stap1, Sell, Spta1, Ms4a4c, A430093F15Rik, Glp1r, Efcab7, Selplg, Ca2, Angpt2,
Ly86, Igkv1-117, Fmnl1, Ddx60, Stx11, Itgax, Ube2l6, Tifa, Cr2, Igkv1-135, Gzma, H1f5, Itgal, Fancb, Fcgr4, Spon2, Adam30, Nckap1l, Rasl11b, Cd72, Igkv19-93, Gp2, Plek, Hpse, BC085271,
Mela, Mkrn1, Klra17, Tnip3, S100g, Gbp2b, Lrat, Sstr4, Cd48, Ly6i, G530011O06Rik, Laptm5, LOC435333, Sh2d1b1, Nat8f1, Pglyrp1, Mrgpre, Atp1a3, Lilra6, Snca, Cd300ld, Hck, Ccl21f, Cd84, Cd3g,
Nfam1, Sprr1a, Gpr137b, Mir103-2, Serpinb10, Ncf1, Fam124b, Aadacl2, Zfp455, Zfp87, Aqp11, Slc25a37, Lrrc25, Gatm, Ighv1-72, Mir15a, Itgb6, Ccnb1, Tlr7, Fancc, Fgd3, Pilrb2, BC107364, Cd300e, Alas2,
Apobec1, Ly96, Hcls1, Fcer1g, Tnfrsf1b, Snora75, Ccdc87, Sema4d, Zfp52, Chil3, Clec12a, Dock2

Down-regulated or lower (263):
7330403C04Rik, AA986860, Acadm, Acadvl, Acsl1, Acss3, Adamts1, Adi1, Adipoq, Agpat2, Akr1b7, Alas1, Alb, Amy1, Aoc3, Apoc1, Aqp2, Aqp7, Areg, Atf3, Atp1a4, B3gnt3, BC005685, Bex4, Bhlhe41,
Bpifa1, Bpifa5, Btg2, C1qtnf6, Ca11, Ca3, Ccbe1, Ccdc3, Ccdc80, Ccl26, Ccl3, Ccn1, Ccn2, Ccnd1, Cd209a, Cd209f, Cebpd, Ces1b, Ces1d, Ces1e, Ces1f, Ces1g, Ces3b, Cfap69, Chordc1,
Ciart, Cidea, Cidec, Clec10a, Cntfr, Colq, Cox7a1, Cox8b, Cpt1b, Cpt2, Csrnp1, Cxcl14, Cybrd1, Cyp2a5, Cyp2e1, Cypt2, D430041D05Rik, Dbp, Ddx3y, Defb4, Depp1, Dgat2, Dnaja1, Dnajb1, Dnajb4,
Dpt, Dusp1, Dusp8, Dynlt1a, Efcab11, Egr1, Egr2, Eif1ad15, Eif2s3y, Elapor2, Elovl3, Elovl7, Hlf, Ephx2, Errfi1, Etfdh, F730021E23Rik, Fabp3, Fabp4, Fam177a2, Fbp1, Fbxl13, Fgf10, Flrt2, Fos,
Fosb, G0s2, Gal3st2c, Gfpt2, Gm3579, Gm4956, Gng8, Gpd1, Gprc6a, Gria1, Gsta3, H2-T24, H3c4, Hadhb, Herpud1, Hspa1b, Hspa8, Hspb1, Hsph1, Hykk, Ier2, Ifi205, Ifitm1, Ifitm2, Ifitm5,
Ifna16, Igkv5-43, Igkv9-120, Il1b, Jun, Junb, Kcnj14, Kcnj3, Kcnu1, Kctd21, Kdm5d, Kirrel2, Klf2, Klf4, Klhl29, Klk1b7-ps, Kng2, Lcn11, Lep, Lgals12, LOC100048884, Lrrc32, Lrrc39, Lsm1, M1ap,
Map2, Map3k6, Mgst1, Mid1, Mir23a, Mir27a, Mir680-1, Mrps35, Mturn, Mup2, Mup6, Mup7, Myh1, Mylk4, Myoz2, Naaladl2, Nell1, Nme3, Nnat, Nppa, Npw, Nqo1, Nr4a1, Nr4a2, Nr4a3,
Nrg4, Nt5c1a, Ntf5, Or4a80, Orm1, Otud1, P2ry2, Pck1, Pdk4, Penk, Per1, Per2, Per3, Pfkfb3, Pi4k2b, Plin1, Plin4, Plin5, Plk3, Pmvk, Pnpla3, Pon1, Ppara, Prg4, Prkar2b,
Prkn, Pttg1, Rap1gap, Rgs5, Rhob, Zfp36, Rnu2-10, Rny3, Rprl1, Scgb1c1, Serpina3m, Serpine1, Serpinh1, Sfrp2, Sgcd, Spp1, Sik1, Mup1, Slc25a20, Slc25a25, Slc25a33, Slc27a2, Slc4a4, Slc5a3, Slc6a2,
Sncg, Snord14d, Snord14e, Snord22, Spry4, Srp54a, Stk39, Sucla2, Sult1e1, Sult5a1, Synpo2l, Tcap, Tceal6, Tcim, Tead2, Tef, Terc, Thrsp, Timcc, Timp4, Tmem117, Tmem181c-ps, Tmem243, Tmem45b, Tox3,
Trarg1, Trim12a, Tsc22d3, Tspan4, Ucp1, Usp2, Uty, Wdfy1, Wee1, Zcchc3, Zfp268, Zfp534, Zfp647
